Methylthiouracil_HepG2/C3A
Homo sapiens, Harmonizome dataset Tahoe Therapeutics Tahoe 100M Perturbation Atlas

Methylthiouracil perturbation in HepG2/C3A cell line (Tahoe Therapeutics)

Set type: drug perturbation
Association: gene-drug perturbation associations by differential expression of gene following drug perturbation
Measurement: gene expression by RNA-seq

Increased expression (100):
APOB, SERPINE1, C3, SPTBN1, EEF2, FBF1, PABPC1, AHSG, RPL11, FNDC3B, VEGFA, HSP90AB1, DDIT4, ERRFI1, EEF1A1, ROBO1, A2M, HSP90B1, RPS6, RPS12, RPS8, RPL37A, SOD2, HSPD1, TF,
TRIM26, TNFAIP3, CALR, GPAM, PTPRM, SERPINA3, EIF3A, MAP4K4, GOLGA4, PLOD2, BHLHE40, NAP1L1, MAN1A1, ID2, QKI, RPL5, PSME4, NEDD9, RBM39, HNRNPA1, PCBP2, HSP90AA1, NPM1, FTL, CPE,
RPS3, CRY1, RACK1, ITIH2, SDC4, TPT1, FTH1, EPB41L2, RALGAPA2, DNAJB1, AFDN, ZFAND3, RPL3, CFB, SIK3, RPL9, P4HB, RPL31, EPS8, FHIP1A, CAMTA1, KRT8, RPS27A, TBL1XR1, SORL1,
RPL7A, DTNA, MYO1B, NEDD4L, RPL23, RBPJ, RPLP0, CCN2, RPS14, RPS13, NFAT5, EIF1, RPS24, EIF4B, BTAF1, MED13L, MDM2, RPL34, KMT2C, PTTG1IP, NDRG1, GRK3, SESTD1, PPP6R3, OLA1

Decreased expression (100):
AKAP12 SERPINA1 IGF2 EHBP1 ITGA2 MT2A GPC6 TIMP1 DCBLD2 FRMD5 MAML2 STAT1 NPAS2 ASPH DST ZBTB20 ZMYND8 TMSB10 PITPNC1 GMDS MAGI2 RNF213 ATXN1 SPATS2L PLCB1
RIGI ATP10A FERMT1 RUNX1 CP VCL ITGA1 IGFBP1 PTCHD4 BMPR2 OSMR DOCK4 PARP14 TM4SF1 TPM4 FOXP1 RERE SCN9A MX2 RNASET2 ENO1 SRGAP1 UACA SOX4 GRB10
RAI14 CNKSR3 EIF2AK2 ROCK2 ARPC2 RAPGEF5 ENKUR NHSL1 IMMP2L AHNAK PEG3 BCAR3 PDGFB VCAN LOC112694756 SNTB1 ZNFX1 MT1X TMEM45B SCD IFIH1 ARHGAP18 TMEM123 GLIPR1 ZSWIM5
IFI6 SVIL HMGA1 IFITM1 HMGA2 ACTN1 FILIP1L KIAA1217 BCL2L1 ABTB3 RASA2 YWHAZ H1-0 BMERB1 LRRFIP1 MARCKS ITGB5 PERP SOX5 PRKCA SLF2 MAP1B ITFG1 ITGB1 RAB3B
